Set: CRCGN008_HEPG2_24H:D11
Species: Homo sapiens
Database: Harmonizome dataset Carcinogenome Chemical Perturbation Carcinogenicity Signatures
Description: 2-ethyl-2-hexenal 2.48 um perturbation at 24 h in HEPG2 (Carcinogenome)
Set type: small molecule perturbation
Association: gene-small molecule perturbation associations by differential expression of gene following small molecule perturbation
Measurement: gene expression by L1000 assay

Increased expression (883):
MSRA, INPP4B, MYLK, E2F2, P4HTM, C2CD2, IL1B, ADRB2, TATDN2, AGL, SYNE2, MAMLD1, TAC4, ADGRE5, HOXA10, MOK, NLRP4, RPL39L, CXCR4, KCNK1, FZD7, SNAP25, VAV3, MUC1, GPER1,
NR1H2, KIT, FCHO1, MMP1, C2CD2L, TIAM1, MAP7, PPP1R13B, ABCC5, CYCS, FOS, BTK, SNX7, NOTCH1, STC1, HADH, ADGRG1, MCOLN1, EPHA3, HOXA10-HOXA9, JADE2, RELB, DGKB, PCNT, STXBP1,
CD40, HOXA11, CST2, SPTLC2, DYRK3, CLUH, ATP1A3, PCDHB11, GATA2, ITFG1, MLYCD, PAFAH1B3, TCFL5, CEBPD, MAST3, TPSAB1, ZCWPW1, LGR4, RYR3, MMP3, NMU, HOXD9, KIAA0513, CRK, PTK2,
SLC17A4, MAPKAPK5, ONECUT2, SHISAL1, ORMDL2, CAPN10, PARM1, IVNS1ABP, DZIP1, FHL5, ADAMTS1, VPREB3, GRIN2D, KCNJ12, PKLR, HSPA1A, CDK5R2, GABRA4, NMNAT2, TSC22D1, IL23A, CST1, CNPY3, NTRK1, USP2,
CCDC92, ATP1B4, ARPP21, SYNGR3, REXO5, FTCD, LEFTY1, AOPEP, ASPHD1, HOXD10, HAUS7, TMOD1, NGF, KCNN3, NXPE4, KLHDC8A, USPL1, AOC1, GRM3, ZNF276, MNS1, FAM163A, SHOX2, BDH1, ENTPD5,
CBX7, EBF2, ZNF778, DENND5B, AKR1D1, ATP5F1B, SLC6A1, TNFAIP2, BUB1B-PAK6, KCTD11, LRP3, HERC2, SLC16A2, SKIC2, HTR5A, STMN3, ITGA7, CYP7A1, PDK4, ST8SIA3, KCNN2, ECHDC1, FRMPD1, PRKCG, RUNDC3B,
HSD11B2, ACSM3, STX10, ADH5, MYH7B, LOXL1, HS6ST1, GPR4, FAM171A1, UPB1, TBX2, PRMT1, GABRB3, BMP3, RFX2, MTARC1, TRPC4, PTPRR, EGR4, FOXO3, TPPP3, FAM53B, ATOH1, MYBPC2, FNDC11,
CAPN5, CCDC88C, PLEKHA6, SLC41A3, SLC22A8, TSC22D3, SLC30A10, YBX2, CLPB, CST4, HAND2, MATN2, REPIN1, PER1, CDC42EP3, MYH11, KCNH2, GPR137, ADORA2A, CHRNB1, NFKB2, LHX2, DPYS, PIK3R4, ACSM2A,
NUDCD3, H2BC15, CDH20, GJA5, PSENEN, KRI1, SLC6A13, CCDC70, BSN, MIS18A, PRDM8, LDB3, NUP93, WNT1, XDH, TMPRSS6, CYP2C19, KRT34, AQP5, ARAP3, TMEM223, NPIPB5, PRKAG2, CTDSP2, MS4A12,
CD83, PCBP3, WNT6, ALG8, CRMP1, SLC6A12, STMN4, SCTR, ADH1C, PFKM, EFNA2, ADRA2C, CRIP2, ACHE, ADRA1A, EIF4EBP1, NEFM, CYP4F12, TCTA, KCNJ1, ODF1, CATSPERB, GNAL, MUC4, NKX3-2,
RAPGEF3, MS4A2, SCN3B, ASPA, KLF2, FUT3, APLP1, CFHR5, SULT1E1, PRKN, RAPGEF4, PGM5, ROBO3, TAFAZZIN, TBC1D17, IL1RAPL1, EPHA4, ZBTB7C, PLN, NHLH2, GJD3, PINK1, MGAT4C, FEZF2, PARP1,
PRND, RNF44, AKAP6, SYT1, PRODH2, STBD1, SLC5A2, TTLL7, SPEF1, AGAP2, KCNQ3, SLC6A16, SLC44A4, EPHX2, LPA, SCN2B, CORO2B, HSD17B3, ZG16, FGR, NARS1, SLC22A11, PDGFA, SPOCK3, PIGR,
CEP97, PIMREG, SPMAP2, SRD5A2, ADAMTS3, RABAC1, ATP5F1A, SLC6A9, SNCAIP, CDK19, TEF, CLDN10, GABRA2, NDP, SEMG2, GIPR, RECQL4, HAGH, AMHR2, RIBC2, CDKL2, SLC6A3, KCNQ2, SLC39A4, MYBBP1A,
TLN2, TLX2, KCNJ9, PSTPIP1, BIRC2, MYLK3, LRRTM2, PLCL1, ACOXL, CAMK2A, DARS2, CNN1, CACNG4, CAMK1G, MEIS1, WNT5B, ADGRB2, HSPB7, STAMBP, SATB2, ADH6, MBD1, BICDL1, LOC124900193, CCDC198,
KCNIP2, SOX21, ZKSCAN1, CNPY3-GNMT, PBK, MYOT, FCN1, TMEM39B, CLASRP, CUBN, GRPR, ATP2B3, PPP1R3A, CDK10, DCHS2, PDHA1, PADI4, ACTL7B, GRIK4, GUCY1A2, SGCG, UGT2A1, SIGLEC5, L1CAM, CUX1,
RAB43, PRDM16, LRRC19, CCDC82, MOG, CSRP3, FAM110D, MYO1B, BBIP1, SCAP, IL4, NFATC1, POLA2, PGBD5, PYY, HMGCS2, HAND1, CLDN15, HIVEP3, GP6, CPA4, KCNK5, KDM4D, GPT, NRTN,
RBFOX1, PTX3, MOBP, RDH16, NDUFAF1, DNASE2B, LOC100652777, EP400, CHIT1, CMKLR2, NXF3, CLCA4, LOC124904942, RERGL, DMTF1, ACP3, QTRT1, DNAJB5, DLX2, FRRS1L, CACNA1H, SEMG1, HPGDS, KCNJ3, PDK2,
DNM2, FEV, BCL2L14, PDLIM4, LIME1, BCL6, MRPL3, GNAO1, BAG3, TTYH1, ZFAND3, TRAPPC8, FAM8A1, GLUL, CRYBA1, PEX5L, CCT8, ACTL6B, RBMS1, ACO2, POPDC2, SLC4A3, CSDC2, HHLA2, PLXNA2,
IRGC, IRS4, LETMD1, GLB1L, MSI1, COL4A4, IL24, LFNG, PCOLCE2, PRPF8, DGKI, SRRT, GCGR, PPP1R2C, COL6A2, MEF2B, SIX3, H2BC6, CSF3, KCNJ4, GABRG3, KCNMA1, JPH3, METRN, PLA2G2F,
SLC22A13, CNGB1, SLC66A2, BMP8B, SLC28A2, PPIL6, DRC9, ANKRD7, ADRA1B, SLC4A5, NCS1, TMEM121, CYBA, EMP2, PLEKHH3, THY1, GALR2, ANP32D, HSD17B1, TSPAN4, DCX, DDX51, HOOK3, TSPAN2, GATA4,
KAT8, SMCP, GREB1, PCMT1, UNC5B, KCNG1, WDR4, VIPR1, TCIM, PPP1CC, THSD7A, POU3F3, PTTG2, LMO1, RNF186, GPR161, CXCR5, DUSP2, KCNH4, PTH1R, SLC17A3, POU3F4, VIPR2, DNAJC6, STMN2,
NEUROD4, COBLL1, FANCA, KCNB1, HAO2, HOXD3, USP14, BIRC3, ARB2A, MTHFD2, BEST1, DIP2C, UCN, SOX13, GABRB2, COX4I1, PRRG4, RAB11FIP3, TAC3, GPR6, SEMA4D, NR4A1, CCL1, NFASC, IL9,
ABAT, DXO, SPATA2L, NDUFAF3, TNNC1, CYP2F1, RAD50, UGT2B10, PPP1R12B, TMLHE, HSPB2, BTG1, MYH15, GFI1B, MAP3K12, RIMS2, PDE6A, ALG3, BDNF, GLRX5, MAG, ARHGEF18, PPA1, ELAVL2, HGFAC,
DNMT3L, ABCD1, KCNC1, SRF, H1-10, KDM6B, BBOX1, INSL5, ACTC1, DIRAS2, CES3, FXYD6-FXYD2, CAPN9, GPR25, PPIF, THBD, AIMP2, ZXDC, BCAR3, GLP2R, FABP3, GNG4, PEAK1, CACNA1E, HLA-DRB4,
LIPE, PAEP, RBMXL2, SRSF4, MYL2, TNFAIP3, NOSIP, PNMA2, FAM149A, NCF1, CXXC1, ALS2CL, MCF2L, RFX1, HAT1, AVIL, SMARCC2, R3HDM2, P2RX6, CAPN15, FOXN1, SPC25, MAPK4, SMPD3, MTHFR,
TRIM62, PDZRN3, RIMS1, CA4, CSPG5, SLC22A6, FOXC1, MAB21L2, CNGA3, KCNQ4, FOXL1, JAM2, AFTPH, TESPA1, ACTR1B, NEB, NYX, CNGB3, AOX1, GET1, ONECUT1, PTGFR, TLX3, LOC102724594, FAM153A,
CHRD, HSPA1L, MMP10, SLC22A7, AQP8, CSF2RB, NEUROG3, EFCAB11, FOXB1, PHACTR1, HOXA7, RXFP3, BTG3, VPS52, IL6, BHMT, CEND1, DPP6, JCAD, ALDH1L1, LIMD2, GJB1, GATA6, LIPC, CNRIP1,
CAMK4, UCP3, BEST2, AFM, LILRA3, FZD5, LDHAL6B, KIAA0408, PHLDA2, PDE11A, SCN2A, LTK, SGMS1, OIP5, ECEL1, B3GALT2, SAP25, INSM1, NDC80, MYOZ2, GDF7, CLASP1, HPR, INPP5E, POLR2I,
ALDH6A1, PLXDC1, SPACA9, MEN1, MYBPH, TUBD1, GLI2, PAH, RASA4B, HCN2, HAPLN2, ANK3, SIX1, RASIP1, GDF9, NTRK3, ATP6V1E1, GREM1, FGF8, TRPC5, OAZ2, SPATA1, SIM1, DACT1, SH3TC2,
HOXD11, PREPL, NABP2, VGLL4, MYOG, GNAT3, ADAP1, CHRNA3, BCCIP, PCK1, TRPM6, SLC8B1, EEF1A2, HSD17B6, PDE5A, ADAMTS7, TSPAN31, CKMT1A, FGF17, GSC2, ARHGEF10, DENND2A, TCF15, AAAS, ACADS,
ICOS, LPCAT4, ALG5, EPS15L1, TNFRSF11B, STMN1, GFOD1, CXCL8, LRRC3, NPHP1, MYCN, PFKFB1, SLC5A12, NMUR1, PPP1R15A, NGB, TNFSF11, RMDN3, MAD1L1, BPI, DENND1C, EDNRB, NSDHL, OARD1, CXCL12,
SLC25A46, MROH9, DEXI, GPR135, TRPC3, SYNE1, MTA1, NDST1, ADRB1, PBOV1, URB1, TSTD1, PPP4R4, TBC1D1, RAMP3, SLC18A3, SUSD4, DGAT1, PIGZ, KNG1, KIAA1549L, KEL, SERPINF2, TANC2, SLC12A3,
KANSL1L, HOXB13, ZBTB25, TLL2, NFE2L2, LEFTY2, CGGBP1, TRDN, PPP2R2D, PPP2R5B, ASTE1, HPCAL1, CTCF, ADTRP, CAVIN3, CYP3A43, CUTA, HSD17B14, SGCA, PON1, PHKG1, TMBIM4, UGT8, DUSP28, HCRT,
MAGEC3, DCAF6, CPSF7, EDC4, SLC39A14, MUC5B, PLEC, TCN1, CENPO, TAGLN3, PPM1E, SLC12A1, CAPN3, CD1D, PLSCR3, PCP4, NRIP2, CEACAM7, ST8SIA5, CBX2, ABCB9, APH1B, TNP2, ARC, OSR2,
CAND2, KLK15, KHK, ODF2, DBH, SEMA4C, CSPG4, THEM6, CDH15, SLC24A4, PDE1B, HMGB3, POU6F2, DOK3, MUC5AC, SCN1B, OLFM4, ANK2, CHST3, UNC5C, PAIP2B, SLC10A1, DNAAF8, KLK1, AIMP1,
GBX2, KCNH1, SEC61A2, TRIM24, RFX4, SOX1, TMEM35A, ROCK2

Decreased expression (464):
ALDOC PCNA ELAC2 ST6GALNAC2 DERA HLA-DMA CD320 CCDC85B MINDY1 ANKRD10 PRPF4 TRAPPC6A EZH2 COPS7A HEBP1 RBKS ASCC3 ABCF3 DCK PSMB8 LSM5 KDM5A PHKA1 CCNH PRKCD
PRUNE1 EVL MKNK1 GSTM2 FKBP14 CTNND1 SLC1A4 ITGB1BP1 PTPRC HMG20B DNAJC15 TM9SF3 WASF3 CRYZ PCK2 GLOD4 HMG20A NRIP1 ADA CHEK1 SESN1 SYK MRPL9 FABP5 ARHGAP12
PSMD2 CISH DHX8 KRR1 SUMO4 IDH1 PIH1D1 DGCR6L COG2 PLOD1 SERPINE1 LYRM4 BMP4 PDLIM1 RALA UBE2E1 ARID4B PMF1-BGLAP GCLM LOC124907782 HOMER2 LRRC40 TNFRSF1A TIGAR NXT2
TNIP1 TRIM38 ADAM9 MRPL11 CHST10 SLC39A1 CAAP1 CLPX PAK1IP1 FAM234B SUB1 KIFBP HOPX CASP7 HHEX AZIN2 MZT2A JUP ADI1 RPL36 ST3GAL5 LAGE3 ARF6 ZNF580 GABPB1
MZT2B TMEM134 P4HB HTRA1 SH3GL1 DBR1 TPD52L2 DFFB RBM15B HLA-G CMPK1 SEC61G FZD1 PLSCR1 BARD1 AP3B1 TAF11 CDS2 TAF2 TBC1D10C HLA-A DDX19A PRKX SENP2 BLNK
CNKSR1 PDIA4 FBXL2 DHX29 THAP11 IPPK YEATS4 DYNLT1 CHIC2 LSM12 CTSC SP100 SMYD3 PSMD5 PLAA AMPH ERO1A RBM6 FAM174B ABI1 SUV39H1 MACROD1 PPIP5K2 GPBP1L1 KCNA5
SAC3D1 MXRA7 STAP2 SERPING1 GTF2E1 RPS8 XPA RALY ZFP30 MN1 WASHC4 RETREG3 IFI35 CERS6 SLFN12 DHRS7 NMT1 TM2D1 SLC7A11 ARFGEF1 OSGEP HLA-B CARD8 CSNK1A1 SAE1
HEATR3 SNX15 IL32 HPS5 BPGM STAB1 HEBP2 RCBTB1 RAB8A PRCC EP300 EIF2D FAM50A GSTT1 RIOX2 FDXR CALM3 PGPEP1 MFAP2 ATP6V0B USP1 INPP1 MAP4K3 TTI1 HOXA5
ZCCHC10 RWDD1 SRRD GOLPH3L EHD4 APOB TOPBP1 TMED3 POGLUT2 SLC27A3 HLA-F BNIP2 MBIP STX7 HERC6 TPM4 FZD6 UVRAG EFR3A H2BC12 TARS1 BCL7B METTL18 TMEM267 IRF2
BLMH DFFA TRIM5 PEX11B HELLS LYPLA1 B4GALT2 GATB POMGNT1 PXDC1 HERC5 CEBPZ PIR PPIE NOPCHAP1 ZNF292 RUBCN GPN1 LYZ PDCL3 ANO10 APMAP WDR41 EEF1AKMT3 AZGP1
NEDD9 UFSP2 CAB39 TOR1AIP2 ZNF263 ATP6V1G1 CAPZA1 TRAK2 STX8 CRNKL1 TICAM1 STK10 TXNRD3 COL5A2 BECN1 LRRC42 FUCA1 SATB1 SRSF2 DYNC1LI1 CHD1L SMUG1 YIPF1 PTPN6 ARL6IP5
C1QA LPAR6 OAS3 NOD1 TIMP1 MOSPD1 WDR43 ALDH9A1 CSF1R VPS33A NHLRC2 OSTF1 MAPKAPK3 SART3 NECAB3 ADCY7 TMEM268 P3H4 YARS2 GCC1 VPS8 SLC35A5 KRT2 FOXJ3 SLC12A8
ZFYVE26 TNFSF4 SCPEP1 TGIF1 RALGAPB AVL9 TRIM22 FNTA GTF2H1 SNRPG KIF2C IGF2BP3 QTRT2 KAT6B LUM CAVIN1 TM6SF1 ZNF593 AP1B1 TMEM87A UBA6 DNAJC9 UBA3 DCTD TESK1
PSMC5 PRPSAP1 RPS26 WIF1 IDE WDR7 CCNJ NGRN TOE1 GCC2 TDRD7 RAB15 RBM10 FIP1L1 SCYL2 CD34 FKBPL DDX52 SAMSN1 EIF4H ALDH1A1 SLIRP CASP8 SETX PLAG1
AEN CEPT1 ARL6IP4 PPIP5K1 PDLIM2 SAMD9 CDC40 AGPS FERRY3 ZBTB35 FPR3 TFB1M ALX1 SLC61A1 TNKS2 FAM50B PRNP CIRBP TBL1XR1 TOR1A RPL10A ACIN1 APTX ATP5F1E RBM22
FUBP3 MPO CCNA1 TOR1AIP1 RHOC HINT1 DDX47 MSL2 MED8 UBL5 INTS9 POLR2K YEATS2 IL22RA1 NECTIN2 ICE1 HLA-E MTR TRIM32 POLR2F IFNGR1 TBCCD1 DCTN3 KBTBD4 USP6
SPTLC1 TMEM39A CCND2 PELO CTNNBIP1 ARPC5L EXOC2 GOLPH3 MMS19 PMP22 IBTK NPM3 PYDC1 RGL2 DCTN4 ZNF43 ETV4 GSDMD ELMO2 ACTR5 MEAF6 TM4SF1 NAA40 PCYT1A LSM2
LGALS1 MTERF3 DCP1A CASP4 GDPD5 SASH3 TRAPPC11 APOA4 PI4KB ZNF562 KDM3A CHUK TBC1D4 ATG14 DCTPP1 SEC24C EXT2 FHOD1 PLA2G15 CCNC ZMYM6 CREBL2 SPARC GNAI3 LINC02762
FIG4 FOXK2 MAP2K4 YTHDF2 HPS4 SUGP1 SIAH2 SAV1 DNAJB14 ALDH7A1 ABCC2 XPNPEP1 PFDN1 DSE
